Gene set: Torkinib_NCI-H661
Species: Homo sapiens
Database: Harmonizome dataset Tahoe Therapeutics Tahoe 100M Perturbation Atlas
Description: Torkinib perturbation in NCI-H661 cell line (Tahoe Therapeutics)
Set type: drug perturbation
Association: gene-drug perturbation associations by differential expression of gene following drug perturbation
Measurement: gene expression by RNA-seq

Increased expression (100):
- COL11A1 (collagen type XI alpha 1 chain)
- CDH6 (cadherin 6)
- NTM (neurotrimin)
- UACA (uveal autoantigen with coiled-coil domains and ankyrin repeats)
- CADM2 (cell adhesion molecule 2)
- SEMA3C (semaphorin 3C)
- COL5A2 (collagen type V alpha 2 chain)
- COL3A1 (collagen type III alpha 1 chain)
- ENO1 (enolase 1)
- IMMP2L (inner mitochondrial membrane peptidase subunit 2)
- TENM3 (teneurin transmembrane protein 3)
- HNRNPC (heterogeneous nuclear ribonucleoprotein C)
- POTEF (POTE ankyrin domain family member F)
- ADGRV1 (adhesion G protein-coupled receptor V1)
- LDHA (lactate dehydrogenase A)
- XPO1 (exportin 1)
- SRP54 (signal recognition particle 54)
- HSP90AA1 (heat shock protein 90 alpha family class A member 1)
- HSP90AB1 (heat shock protein 90 alpha family class B member 1)
- HMCN1 (hemicentin 1)
- EEF1A1 (eukaryotic translation elongation factor 1 alpha 1)
- ERBB4 (erb-b2 receptor tyrosine kinase 4)
- PCDH18 (protocadherin 18)
- BBX (BBX high mobility group box domain containing)
- PSME4 (proteasome activator subunit 4)
- DDIT4 (DNA damage inducible transcript 4)
- TOP2A (DNA topoisomerase II alpha)
- KCNQ5 (potassium voltage-gated channel subfamily Q member 5)
- RPLP0 (ribosomal protein lateral stalk subunit P0)
- FNDC3B (fibronectin type III domain containing 3B)
- ANK2 (ankyrin 2)
- RPS3 (ribosomal protein S3)
- ROBO1 (roundabout guidance receptor 1)
- SETD2 (SET domain containing 2, histone lysine methyltransferase)
- SEMA3A (semaphorin 3A)
- PRKDC (protein kinase, DNA-activated, catalytic subunit)
- ZNF608 (zinc finger protein 608)
- APLP2 (amyloid beta precursor like protein 2)
- ITGAV (integrin subunit alpha V)
- ADGRL2 (adhesion G protein-coupled receptor L2)
- HNRNPA1 (heterogeneous nuclear ribonucleoprotein A1)
- ZSWIM6 (zinc finger SWIM-type containing 6)
- ARRDC3 (arrestin domain containing 3)
- PCBP2 (poly(rC) binding protein 2)
- NCAM2 (neural cell adhesion molecule 2)
- NHSL1 (NHS like 1)
- EXOC4 (exocyst complex component 4)
- CALR (calreticulin)
- GLS2 (glutaminase 2)
- HDAC9 (histone deacetylase 9)
- NFIA (nuclear factor I A)
- PCLO (piccolo presynaptic cytomatrix protein)
- NFE2L1 (NFE2 like bZIP transcription factor 1)
- TEAD1 (TEA domain transcription factor 1)
- RPS4X (ribosomal protein S4 X-linked)
- HIVEP2 (HIVEP zinc finger 2)
- ERRFI1 (ERBB receptor feedback inhibitor 1)
- MYO10 (myosin X)
- SPTBN1 (spectrin beta, non-erythrocytic 1)
- PDIA4 (protein disulfide isomerase family A member 4)
- NPM1 (nucleophosmin 1)
- RAD51B (RAD51 paralog B)
- GPC4 (glypican 4)
- HAT1 (histone acetyltransferase 1)
- FER (FER tyrosine kinase)
- TTC3 (tetratricopeptide repeat domain 3)
- SKIL (SKI like proto-oncogene)
- EIF4G2 (eukaryotic translation initiation factor 4 gamma 2)
- G3BP2 (G3BP stress granule assembly factor 2)
- PHF21A (PHD finger protein 21A)
- TOX (thymocyte selection associated high mobility group box)
- CUX1 (cut like homeobox 1)
- CCDC88A (coiled-coil and HOOK domain protein 88A)
- RPL12 (ribosomal protein L12)
- MYL6 (myosin light chain 6)
- SREBF2 (sterol regulatory element binding transcription factor 2)
- PRKCSH (PRKCSH beta subunit of glucosidase II)
- STAG2 (STAG2 cohesin complex component)
- ZFR (zinc finger RNA binding protein)
- YAP1 (Yes1 associated transcriptional regulator)
- NALF1 (NALCN channel auxiliary factor 1)
- SMC1A (structural maintenance of chromosomes 1A)
- HNRNPA2B1 (heterogeneous nuclear ribonucleoprotein A2/B1)
- BRCA1 (BRCA1 DNA repair associated)
- SPTAN1 (spectrin alpha, non-erythrocytic 1)
- HMGB2 (high mobility group box 2)
- EIF3A (eukaryotic translation initiation factor 3 subunit A)
- EEF1G (eukaryotic translation elongation factor 1 gamma)
- HECTD1 (HECT domain E3 ubiquitin protein ligase 1)
- HELZ (helicase with zinc finger)
- EGFR (epidermal growth factor receptor)
- NCOA2 (nuclear receptor coactivator 2)
- EZR (ezrin)
- RSRC2 (arginine and serine rich coiled-coil 2)
- PCDH9 (protocadherin 9)
- MKI67 (marker of proliferation Ki-67)
- SERINC1 (serine incorporator 1)
- ATRX (ATRX chromatin remodeler)
- SYNE2 (spectrin repeat containing nuclear envelope protein 2)
- UTRN (utrophin)

Decreased expression (100):
- PTMA (prothymosin alpha)
- TSC22D2 (TSC22 domain family member 2)
- SPAG9 (sperm associated antigen 9)
- ZFAND3 (zinc finger AN1-type containing 3)
- KMT2C (lysine methyltransferase 2C)
- ANKRD33B (ankyrin repeat domain 33B)
- GALNTL6 (polypeptide N-acetylgalactosaminyltransferase like 6)
- ZNF292 (zinc finger protein 292)
- COL1A2 (collagen type I alpha 2 chain)
- HSPA5 (heat shock protein family A (Hsp70) member 5)
- RPS16 (ribosomal protein S16)
- ZNF217 (zinc finger protein 217)
- STRN3 (striatin 3)
- NRG1 (neuregulin 1)
- PGAP1 (post-GPI attachment to proteins inositol deacylase 1)
- PABPC1 (poly(A) binding protein cytoplasmic 1)
- PEG10 (paternally expressed 10)
- LUC7L3 (LUC7 like 3 pre-mRNA splicing factor)
- EMP1 (epithelial membrane protein 1)
- RPL35A (ribosomal protein L35a)
- GPC3 (glypican 3)
- MAP4 (microtubule associated protein 4)
- USP3 (ubiquitin specific peptidase 3)
- ATP5F1B (ATP synthase F1 subunit beta)
- HCN1 (hyperpolarization activated cyclic nucleotide gated potassium channel 1)
- ISG15 (ISG15 ubiquitin like modifier)
- NFKBIA (NFKB inhibitor alpha)
- B2M (beta-2-microglobulin)
- TPT1 (tumor protein, translationally-controlled 1)
- BACH2 (BACH transcriptional regulator 2)
- H1-0 (H1.0 linker histone)
- MED13L (mediator complex subunit 13L)
- VIM (vimentin)
- RTN4 (reticulon 4)
- FBXO11 (F-box protein 11)
- EIF1 (eukaryotic translation initiation factor 1)
- RIGI (RNA sensor RIG-I)
- JMJD1C (jumonji domain containing 1C)
- RHEB (Ras homolog, mTORC1 binding)
- MRPS30 (mitochondrial ribosomal protein S30)
- CAVIN1 (caveolae associated protein 1)
- PPP1R12A (protein phosphatase 1 regulatory subunit 12A)
- ARID2 (AT-rich interaction domain 2)
- MAP1LC3B (microtubule associated protein 1 light chain 3 beta)
- WDR43 (WD repeat domain 43)
- MDK (midkine)
- MB21D2 (Mab-21 domain containing 2)
- CABLES1 (Cdk5 and Abl enzyme substrate 1)
- TTC28 (tetratricopeptide repeat domain 28)
- MRPS6 (mitochondrial ribosomal protein S6)
- PFN1 (profilin 1)
- ZNF207 (zinc finger protein 207)
- ADGRL3 (adhesion G protein-coupled receptor L3)
- KHDRBS1 (KH RNA binding domain containing, signal transduction associated 1)
- TMSB10 (thymosin beta 10)
- DNAJC1 (DnaJ heat shock protein family (Hsp40) member C1)
- CDC73 (cell division cycle 73)
- PDS5A (PDS5 cohesin associated factor A)
- ENAH (ENAH actin regulator)
- RBM39 (RNA binding motif protein 39)
- GNB1 (G protein subunit beta 1)
- YES1 (YES proto-oncogene 1, Src family tyrosine kinase)
- FAM171B (family with sequence similarity 171 member B)
- FOXK1 (forkhead box K1)
- B4GALT5 (beta-1,4-galactosyltransferase 5)
- GNAS (GNAS complex locus)
- CTNNA2 (catenin alpha 2)
- ANKRD12 (ankyrin repeat domain 12)
- RSL1D1 (ribosomal L1 domain containing 1)
- HNRNPK (heterogeneous nuclear ribonucleoprotein K)
- G2E3 (G2/M-phase specific E3 ubiquitin protein ligase)
- VAPA (VAMP associated protein A)
- QKI (QKI, KH domain containing RNA binding)
- FNDC3A (fibronectin type III domain containing 3A)
- URI1 (URI1 prefoldin like chaperone)
- S100A10 (S100 calcium binding protein A10)
- SEPTIN7 (septin 7)
- IQGAP1 (IQ motif containing GTPase activating protein 1)
- SRGAP1 (SLIT-ROBO Rho GTPase activating protein 1)
- ZC3H15 (zinc finger CCCH-type containing 15)
- NUCKS1 (nuclear casein kinase and cyclin dependent kinase substrate 1)
- KMT2E (lysine methyltransferase 2E (inactive))
- HMGA1 (high mobility group AT-hook 1)
- CCNY (cyclin Y)
- SCAF11 (SR-related CTD associated factor 11)
- MKLN1 (muskelin 1)
- UGCG (UDP-glucose ceramide glucosyltransferase)
- TRIO (trio Rho guanine nucleotide exchange factor)
- RBM25 (RNA binding motif protein 25)
- MYADM (myeloid associated differentiation marker)
- TMEM123 (transmembrane protein 123)
- COTL1 (coactosin like F-actin binding protein 1)
- MYL12B (myosin light chain 12B)
- TAF1D (TATA-box binding protein associated factor, RNA polymerase I subunit D)
- LHFPL6 (LHFPL tetraspan subfamily member 6)
- GAPDH (glyceraldehyde-3-phosphate dehydrogenase)
- RPS6 (ribosomal protein S6)
- CERT1 (ceramide transporter 1)
- SRPK2 (SRSF protein kinase 2)
- ADNP (activity dependent neuroprotector homeobox)
